# ATP1B2

Organism: Homo sapiens
Source: Harmonizome dataset LINCS L1000 CMAP CRISPR Knockout Consensus Signatures
Set type: gene perturbation
Association: gene-gene associations by differential expression of gene A following perturbation of gene B
Measurement: gene expression by L1000 assay

ATPase, Na+/K+ transporting, beta 2 polypeptide. The protein encoded by this gene belongs to the family of Na+/K+ and H+/K+ ATPases beta chain proteins, and to the subfamily of Na+/K+ -ATPases. Na+/K+ -ATPase is an integral membrane protein responsible for establishing and maintaining the electrochemical gradients of Na and K ions across the plasma membrane. These gradients are essential for osmoregulation, for sodium-coupled transport of a variety of organic and inorganic molecules, and for electrical excitability of nerve and muscle. This enzyme is composed of two subunits, a large catalytic subunit (alpha) and a smaller glycoprotein subunit (beta). The beta subunit regulates, through assembly of alpha/beta heterodimers, the number of sodium pumps transported to the plasma membrane. The glycoprotein subunit of Na+/K+ -ATPase is encoded by multiple genes. This gene encodes a beta 2 subunit. Two transcript variants encoding different isoforms have been found for this gene. [provided by RefSeq, Dec 2014] (NCBI Entrez Gene Database, 482)

Increased expression (250):
CHP1, IRS2, PRKCA, XIC, CAMK2N1, AGR2, GCNT3, WT1, TM4SF4, PLA2G2A, SLC12A2, EPCAM, S100A10, MAP7, TCIM, REG1A, SLC7A7, REG3A, PLK1, LCN2, FCGBP, GBP2, ATF3, TGM2, GRB7,
ZNF185, CEACAM7, GPA33, HOXB6, EHF, PCK1, ADAMDEC1, PFKFB3, KLK10, SIK1, C3, TM4SF20, NRCAM, PCDH9, FOXO1, CDH17, TMPRSS2, SI, BIK, GALNT12, AKR1B10, PDE8B, ISG20, KCNN4, LAMC2,
MYO5C, ATP9A, LPIN1, BAG3, SLC1A1, EIF5A, CHGB, HOXB7, SORL1, GPRC5A, LINC00623, CSGALNACT1, ARL14, REG1B, FTH1, CST1, SYBU, UGT2B17, PEG3, LIMS1, DCHS1, FABP1, TFF1, KRT20, EDN3,
MBOAT7, DUOX2, CERS6, MUC2, GSDMB, SLC26A3, CNOT4, MTUS1, PAPSS2, JUNB, KLF9, ABLIM1, NDRG1, RARRES1, ZFP36L2, GUCY2C, MYB, MALL, LRP4, NLRP2, CNR1, TSC22D1, GPX2, PLTP, LGALS4,
CLIC5, CNTN1, PRAME, GCC2, YTHDF1, LY75, GNAS, LAMB1, LGALS9, MBD2, NT5E, MAN1C1, SPON1, CASP10, RIPK2, MRTFB, IQCK, CLCA1, CD55, MUC16, POU2AF1, TOB1, LAMA5, NLGN4X, PSAP,
PTBP3, TNFSF9, ALDOB, EGR3, EPS8L3, ALDH1A1, GRK5, MMP12, CEACAM5, PODXL, DOCK9, MUC4, LITAF, TFAP2C, PDCD4, MYRF, ITGA6, PTP4A1, ITGB3, ITGB4, HSPA8, BHLHE41, ROBO1, RHOF, MATN2,
CRYBG1, YLPM1, HSPG2, TMEM100, DHRS9, EFEMP1, MAP3K5, NEDD9, ETHE1, RGS13, HSPH1, CLMN, NEBL, EIF2S3, TULP4, SMC1A, PRKACB, ZG16, ENC1, MMP10, ID3, NPIPB3, RUBCNL, SERPINA3, LIPG,
SLC35A3, ARHGEF3, CYP24A1, AOC1, NEAT1, CYP3A5, CRIP1, DGAT1, DEFA5, CDCP1, AMIGO2, ALDH3A1, THBS1, PPA1, MDK, BAALC, DLD, ITGAV, DDX42, RANBP2, HSD11B2, TAB2, TMX4, GREM1, ITGA3,
PIEZO1, UBAP2, LHFPL2, RAB25, PTCH1, KRT81, EMP1, OSR2, TRIM14, TPD52L1, ST13, GALC, STX16, DLST, INAVA, SYT17, SOD2, DLG5, DEFA6, APOD, PRKAR2B, ELF1, MLXIP, KLK6, MAP1LC3B,
TMEM255A, HMGA1, MSLN, PDZD2, CRIP2, TRPS1, CXCL8, MEP1A, HIRA, PGAP3, SSR3, GABRP, ABCC3, MT1X, SPINK4, CHPT1, DDR2, PCMTD2, MVP, GRAMD2B, UXT, GOLM1, CD40, B4GALT1, TCP1

Decreased expression (250):
RPS4Y1, TNFAIP6, CXCL14, COL3A1, AZGP1, TNNI2, PRDX2, STC2, CXCL12, PPP1R3C, KRT14, EIF1AY, LYZ, MYBPC1, ARMCX2, NFATC3, ACTA1, THY1, FST, PLIN2, MEF2C, ELN, TMEM45A, IMPA2, TBC1D9,
OXA1L, TACSTD2, KAZN, JCHAIN, ENO3, CAPN3, TTN, CACNA2D2, FHL1, ANPEP, PLEKHA5, FRZB, TAGLN, KLHL41, HSPB8, TNNI1, DNAJA3, MYL1, RTN2, TNNC2, LGALS1, LTF, LSM5, RARRES2, GGH,
PAK1, LRRC17, KRT5, CX3CR1, CNPY3, S100A2, DCLK1, KCNE4, PTP4A3, MYL11, MYBPC2, ACAT1, COL1A2, STK10, FKBP1B, PCLAF, FZD2, GNAO1, PYGM, MB, ALG8, CRYAB, ARMCX6, CKM, RAB38,
FSTL1, SIRT3, SERPINF1, PIP, ZBTB18, ITGAE, POSTN, CYB5A, AGT, IFITM3, GATM, IDH2, S100A8, IFITM2, IL32, S100A4, FGR, ABHD6, NKG7, MYOT, MYH2, TIMP3, BIN1, PLK2, TYROBP,
ABHD17A, MFAP2, KCNJ15, FXYD1, CAVIN3, DERA, RYBP, AUTS2, KRT17, PRC1, CST7, LSM4, ARG1, CLEC3B, HPN, NREP, TPM3, MYOZ1, LPCAT1, TPI1, TNNT3, THBS2, ZNF91, BEX1, LOXL1,
PHLDA1, TSPAN4, MXRA7, TMT1A, SLC37A4, EEF1E1, KCNS3, GUCY1B1, RAPSN, MMP2, LST1, LUM, VCAM1, PRR16, POLR2L, BHMT, ANXA6, CSRP3, CCL4, MYL2, HAS2, GPX1, PTN, NIBAN1, ATP2A1,
PNMA2, AK1, CEP15, PLXNC1, LSP1, USP13, PENK, FCGR3B, RNASE1, SCGB1D2, SIX2, KDM5D, GUCY1A1, ITGBL1, XCL1, UQCRC1, PDLIM2, CD248, KLF2, FBLN2, TMSB15A, GZMH, MYO1F, RBBP8, LIMCH1,
RBX1, THAP12, EVA1B, RCAN2, SCAND1, LMCD1, MXRA8, SIX1, BBOX1, FXYD2, GSAP, PKIA, GZMB, KRT23, SNX10, RXRA, GPX7, HBB, DHCR24, CD36, FCGR2B, SERPINB8, MFAP4, ANXA5, EGFL6,
HOXC10, GLS, CKS2, COXFA4L2, SLC6A3, OLFM1, NT5DC2, CPB1, GCA, RPA3, CD300A, FMO2, BHMT2, FCGRT, PYCARD, PHTF2, SHMT2, CIT, RYR1, BICC1, RBFOX1, PEG10, FIS1, CLNS1A, GAMT,
COL6A2, AAMDC, PPP1CA, G0S2, CHMP6, SLC25A11, MCM5, MRPL48, BCL7B, MYL6B, ALDH1A2, SLC47A1, TTC39A, PSMB5, NNMT, TIMP1, TMEM176A, MSRB1, GYG1, NFIC, WIF1, CPVL, SERPINI1, PHB2, CGA

Link: https://ncbi.nlm.nih.gov/gene/482
